Genes Down-Regulated In Genes Changed In HDACi 9B Treated Vs Untreated Friedreich Ataxia Carrier Blood Cells GSE30933
Mus musculus, Enrichr library HDSigDB Mouse 2021

Study: GSE30933
Set type: gene signatures collected for Huntington's disease research
Resource: https://www.hdinhd.org/

Genes (42):
Lsp1, Dcun1d1, Ddx3y, Dusp1, Hif1a, Commd8, Plekhf2, Stxbp3, Casp8, Dck, Zfx, Ddx3x, Gatad2b, Ipo7, Ppp2r5d, Samsn1, Slc25a24, Crlf3, Son, Slc25a40, Itpr1, Vasp, Ufm1, Mdfic, Atp2c1,
Csnk1a1, Tagln2, Ap3s1, Map4, Cnih1, Lmbrd1, B4gat1, Gabpa, Cmtr2, Tesl2, Tnpo1, Mob1b, Lypla1, Rab5c, Morc3, Mapk1, Spin1
